Organism: Homo sapiens
Source: Enrichr library LINCS L1000 Chem Pert
Set type: genes differentially expressed after treatment with a drug or compound
Resource: https://clue.io/

Up-regulated or higher (64):
- AGO2 (argonaute RISC catalytic component 2)
- AGRN (agrin)
- ALDH7A1 (aldehyde dehydrogenase 7 family member A1)
- ALDOB (aldolase, fructose-bisphosphate B)
- ALG8 (ALG8 alpha-1,3-glucosyltransferase)
- AMT (aminomethyltransferase)
- AMZ2 (archaelysin family metallopeptidase 2)
- ANP32A (acidic nuclear phosphoprotein 32 family member A)
- ARHGEF3 (Rho guanine nucleotide exchange factor 3)
- ASRGL1 (asparaginase and isoaspartyl peptidase 1)
- ATAD2 (ATPase family AAA domain containing 2)
- ATP2A3 (ATPase sarcoplasmic/endoplasmic reticulum Ca2+ transporting 3)
- ATP6V0E1 (ATPase H+ transporting V0 subunit e1)
- AURKA (aurora kinase A)
- B9D2 (B9 domain containing 2)
- BTNL2 (butyrophilin like 2)
- C2CD5 (C2 calcium dependent domain containing 5)
- C6orf47 (chromosome 6 open reading frame 47)
- CBLL1 (Cbl proto-oncogene like 1)
- CCDC144A (coiled-coil domain containing 144A)
- CCL25 (C-C motif chemokine ligand 25)
- CCR3 (C-C motif chemokine receptor 3)
- CDH3 (cadherin 3)
- CDHR1 (cadherin related family member 1)
- COL8A2 (collagen type VIII alpha 2 chain)
- CORIN (corin, serine peptidase)
- CRY2 (cryptochrome circadian regulator 2)
- CTF1 (cardiotrophin 1)
- DCUN1D4 (defective in cullin neddylation 1 domain containing 4)
- DTL (denticleless E3 ubiquitin protein ligase adapter)
- EDA (ectodysplasin A)
- EPB41L3 (erythrocyte membrane protein band 4.1 like 3)
- ERLIN1 (ER lipid raft associated 1)
- FBXL12 (F-box and leucine rich repeat protein 12)
- FBXO9 (F-box protein 9)
- FGG (fibrinogen gamma chain)
- GLP2R (glucagon like peptide 2 receptor)
- GREM2 (gremlin 2, DAN family BMP antagonist)
- GRID2 (glutamate ionotropic receptor delta type subunit 2)
- GYS1 (glycogen synthase 1)
- HLF (HLF transcription factor, PAR bZIP family member)
- HSD17B11 (hydroxysteroid 17-beta dehydrogenase 11)
- IL16 (interleukin 16)
- ITGA7 (integrin subunit alpha 7)
- KIF5C (kinesin family member 5C)
- MAIP1 (matrix AAA peptidase interacting protein 1)
- MELK (maternal embryonic leucine zipper kinase)
- MNAT1 (MNAT1 component of CDK activating kinase)
- NPRL3 (NPR3 like, GATOR1 complex subunit)
- NR0B1 (nuclear receptor subfamily 0 group B member 1)
- NR0B2 (nuclear receptor subfamily 0 group B member 2)
- PAX4 (paired box 4)
- PHKB (phosphorylase kinase regulatory subunit beta)
- PODNL1 (podocan like 1)
- PTK2B (protein tyrosine kinase 2 beta)
- RHOV (ras homolog family member V)
- SMNDC1 (survival motor neuron domain containing 1)
- SOS2 (SOS Ras/Rho guanine nucleotide exchange factor 2)
- STXBP2 (syntaxin binding protein 2)
- SYNGR3 (synaptogyrin 3)
- TFDP1 (transcription factor Dp-1)
- UBE2C (ubiquitin conjugating enzyme E2 C)
- YIPF1 (Yip1 domain family member 1)
- YJU2 (YJU2 splicing factor homolog)

Down-regulated or lower (23):
ADCY9 ANK2 ART3 BEX4 CCNC COL18A1 COPB2 DSP FAT1 FZD7 GHRHR GRIN1 GUF1 H2BC8 HOXB8 KLHL22 LMAN1 MTCL1 MYO1F OR10J1 POP4 SATB1 TP53BP2

Gene list: CPC013 A375 6H-BRD-K18163752-10.0
